# AE-95-KU30_0.01uM

Organism: Homo sapiens
Source: Harmonizome dataset NIBR DRUG-seq U2OS MoA Box Gene Expression Profiles
Set type: drug perturbation
Association: gene-drug perturbation associations by differential expression of gene following drug perturbation
Measurement: gene expression by RNA-seq

Dose=0.01uM, Kmup-1, Guanylate Cyclase Activators;Phosphodiesterase Inhibitors;Potassium Channel Activators targeting HTR2A, HTR2B, HTR2C (Novartis, 10453764)

Increased expression (26):
- TIMM8B (translocase of inner mitochondrial membrane 8 homolog B)
- EEF1D (eukaryotic translation elongation factor 1 delta)
- RPS9 (ribosomal protein S9)
- COX6B1 (cytochrome c oxidase subunit 6B1)
- RPL18A (ribosomal protein L18a)
- UBA52 (ubiquitin A-52 residue ribosomal protein fusion product 1)
- LGALS1 (galectin 1)
- COX8A (cytochrome c oxidase subunit 8A)
- COX6A1 (cytochrome c oxidase subunit 6A1)
- FAU (FAU ubiquitin like and ribosomal protein S30 fusion)
- RPS19 (ribosomal protein S19)
- NDUFA13 (NADH:ubiquinone oxidoreductase subunit A13)
- RANBP1 (RAN binding protein 1)
- DPM3 (dolichyl-phosphate mannosyltransferase subunit 3, regulatory)
- NDUFA11 (NADH:ubiquinone oxidoreductase subunit A11)
- COX5B (cytochrome c oxidase subunit 5B)
- RPL18 (ribosomal protein L18)
- RPL11 (ribosomal protein L11)
- MRPL41 (mitochondrial ribosomal protein L41)
- RPLP1 (ribosomal protein lateral stalk subunit P1)
- BLVRB (biliverdin reductase B)
- RPS28 (ribosomal protein S28)
- SNRPD2 (small nuclear ribonucleoprotein D2 polypeptide)
- RPS5 (ribosomal protein S5)
- GADD45GIP1 (GADD45G interacting protein 1)
- RPL37A (ribosomal protein L37a)

Decreased expression (1):
- EMC7 (ER membrane protein complex subunit 7)

Link: https://pubchem.ncbi.nlm.nih.gov/compound/10453764
